Organism: Homo sapiens
Source: Harmonizome dataset NIBR DRUG-seq U2OS MoA Box Gene Expression Profiles
Set type: drug perturbation
Association: gene-drug perturbation associations by differential expression of gene following drug perturbation
Measurement: gene expression by RNA-seq

Increased expression (20):
TGFB1I1, LMNA, UCK2, UBC, CD59, PPDPF, TNNT1, RPS16, SPCS1, SNU13, RPP21, PKMYT1, PCOLCE, CSNK2B, VPS35L, TPM2, CST3, CDC20, MYL2, UBE4B

Decreased expression (7):
MCM7 RPL10A JPT1 SUPT7L TPI1 POLE3 STIM1

Set: CA-60-RU13_1uM
Dose=1uM (Novartis)
